Organism: Homo sapiens
Source: Harmonizome dataset CM4AI KOLF21J CRISPRi Gene Perturbation Atlas
Set type: gene perturbation
Association: gene-gene perturbation associations by differential expression of gene A following perturbation of gene B
Measurement: gene expression by RNA-seq

Increased expression (221):
FMO2, FAM228A, MMP13, FOXG1, KL, NEUROD2, C14orf180, AMPD1, AREG, MRGPRX3, TWIST1, DHRS9, EN1, SMCO1, PRDM7, KRTAP5-1, KIAA1755, ROPN1, ANXA8, GREM1, FMOD, TMPRSS4, PROX2, HHIPL2, TREX2,
PATE1, CYP2C19, MLC1, LRRC74A, AQP1, APOL3, ITPKA, TSPAN1, BIN2, MAGEA12, TEX38, TGM1, LRRC72, LRRC70, BIRC3, SLC39A5, CATSPER3, GYPB, FCGR2B, ZSWIM2, VIT, PAX5, LOC107986837, SOX14, PDILT,
CELF3, PRR23C, NTRK2, PI16, VCX2, NR1H4, LRIT3, SIM2, CAPN8, GLIPR1L2, BMP5, SLC12A3, MMP20, B3GNT8, TBATA, WNT8B, SLC9A3, F2, FABP12, CRX, CELA1, KCNE1, GZMM, TDRD9, DMBX1,
CLEC12A, C9orf50, CRTAM, OTOP2, PRSS33, GSTA1, DMRT1, C7orf33, ITGB7, TNIP3, LOC124903233, SPATA9, CLEC20A, MEIOSIN, C20orf144, COL6A5, KLK11, C8orf89, PATE4, NOTCH2NLB, CA5A, SOSTDC1, OR52N2, SPMIP11, GOLGA8N,
BTG4, TEKTL1, MB, CIMIP4, DNAH10, CNGB1, GBX2, GBX1, WNT10A, PNMA6F, OR13G1, NXF2B, TRIM7, PPDPFL, DEFB131B, CATSPERZ, CCL27, NGB, PHOSPHO1, CPO, KCNC2, RORC, HSPB9, SCGB1A1, TCF21,
SLFN12L, KIF4B, ROPN1B, DHRS7C, TRPC7, ACSM4, STX11, ALOX5AP, CCL25, BRDT, DUOX2, RTL9, CAMK2A, JAML, SULT2A1, ALDH3B2, C2CD4B, VWA3B, CYSLTR1, CXCR4, SMIM38, FATE1, HCRT, POF1B, NOG,
GBP4, SLC13A2, GDA, SMIM47, PTPRQ, STAU1, IL21R, EFCAB12, ITGAL, CNTN5, GOLGA8R, SLC51A, RRAGD, TMEM9B, HGS, SPATA6L, AP1AR, WSCD1, AKAP5, CMPK1, C12orf60, PPP4R3A, CACNA1E, DNLZ, FZD6,
FAM219B, IDH3B, NCAPH2, GGA1, PSMG1, ADAMTS5, SUN2, PRR5, ZNF84, RPS6KA6, ABCA4, ALOX15, GPR61, EFS, ELAVL4, OPTC, TSHZ1, ADAT1, KCTD9, DUS4L, CASP2, ZNF550, KISS1, TDRD10, ANGEL2,
GPR37L1, KIF12, UNC119, MTSS2, RXRA, RIOX1, SNRNP48, TMEM255B, DOT1L, ZBED8L, RNF168, PPP1R8, PPME1, EIF2AK4, TIGAR, SARAF, DLAT, PARN, YY1AP1, LTBP2, MMP28

Decreased expression (109):
CA9 SPDYE2B TTC36 AGBL4 BTN3A2 NDRG1 COX7A1 OR56B1 FGF18 GH1 TLE6 MAP3K7CL SLC23A3 PTGER4 TDRD1 MFAP5 FAM86B2 HMX1 HIC1 CLEC19A GPAT2 TOMM20L PRSS22 HPR TTC9B
SHOX AANAT WFDC8 LCN2 KLK3 ZPBP HMGCS2 ZNF441 C17orf107 CACNG2 RSPH10B ERVW-1 PCDHGB5 CLVS1 C20orf204 EYA4 TMEM106B FBXO48 LOC122526780 SLC15A5 MRO SCRG1 PEAK3 ADAM22 ASB7
SLC14A2 ENSA SPCS2 XYLT1 NCR3LG1 CD83 TAFA1 VANGL2 YARS1 IFI27L2 ERICH5 ZNF624 HIVEP1 EVA1B ELF2 PDIA6 HOMER2 NOVA1 LRFN4 MED22 SLC25A24 FHAD1 MAN1A2 CYBRD1 PORCN
KPNA7 EGFR NFKBIL1 PLCXD3 TRAFD1 GAREM2 PFKFB1 NOXO1 SEMA3E VPS29 EPS15 PDAP1 SPTSSB TACR1 PDCL2 ITGA11 PDGFD LRRTM2 TMEM127 CEPT1 KRABD2 MYCBP BRSK1 EPHA6 ELL
FAM53A ABHD18 ABL1 CDK2AP1 TGS1 UTP4 IPO5 SLC25A18 NCAM1

Gene set: PDF
peptide deformylase (mitochondrial). Protein synthesis proceeds after formylation of methionine by methionyl-tRNA formyl transferase (FMT) and transfer of the charged initiator f-met tRNA to the ribosome. In eubacteria and eukaryotic organelles the product of this gene, peptide deformylase (PDF), removes the formyl group from the initiating methionine of nascent peptides. In eubacteria, deformylation of nascent peptides is required for subsequent cleavage of initiating methionines by methionine aminopeptidase. The discovery that a natural inhibitor of PDF, actinonin, acts as an antimicrobial agent in some bacteria has spurred intensive research into the design of bacterial-specific PDF inhibitors. In human cells, only mitochondrial proteins have N-formylation of initiating methionines. Protein inhibitors of PDF or siRNAs of PDF block the growth of cancer cell lines but have no effect on normal cell growth. In humans, PDF function may therefore be restricted to rapidly growing cells. [provided by RefSeq, Nov 2008] (NCBI Entrez Gene Database, 64146)
